Silenced gene: AK3
Species: Homo sapiens
Database: CM4AI KOLF21J CRISPRi Gene Perturbation Atlas, Harmonizome

Up-regulated genes (225):
ABHD17B, ACAP3, ADGB, ADIG, AFTPH, AIPL1, ANO5, ANXA8, AQP10, ARHGDIB, ARPC4, AZGP1, BATF, BEST3, BFSP2, BHLHA15, BMP5, BRD2, BTBD7, BTN1A1, C16orf46, CACNA2D4, CALCA, CALHM5, CAMK2B,
CAPN9, CAPS, CARNMT1, CATSPER3, CCNB3, CD22, CD274, CDCP2, CEBPG, CHIT1, CIDEA, CLDN9, COL4A1, COQ2, COX8C, CPB1, CPT2, CRH, CST4, CT55, CTSE, CX3CR1, CXCL1, CXCL2, CYP4A11,
DAPP1, DCUN1D5, DDX23, DLK2, DNAH12, DUOXA1, DUSP26, EFCAB9, EGR3, EMILIN1, EXOC1L, F2, FAT4, FCGR2A, FCGR3B, FERRY3, FGF18, FGL2, FHIT, FLNA, FOXJ1, FUT4, GAL3ST2, GBA1, GBP3,
GGT5, GH1, GNAT3, GNG5B, GPM6A, GPR20, GPR62, GSG1L2, GZMA, HAO1, HAPLN1, HBD, HBZ, HMGN5, HORMAD1, HS6ST1, HTR3C, IDE, IFNK, IGFBP1, IGFL3, IL33, IL5, IL9R, KCNA6,
KCNK9, KISS1, KNG1, L2HGDH, LAMB2, LAMP3, LDHC, LGALS4, LIPK, LOC122526780, LRPPRC, LRRC25, LRRC74A, LRRD1, MAB21L1, MEIOB, MIA, MIB2, MORN5, MOV10L1, MROH8, MS4A4E, MSANTD1, MTNR1A, MUC13,
MUC17, MYEOV, MYL4, NARS1, NDST4, NGF, NIM1K, NKX6-2, NONO, NOTUM, NPBWR1, NRG3, OR13G1, OTOL1, OXA1L, OXER1, P2RX2, PAX7, PCDHA7, PCDHB10, PCDHGA2, PCDHGA4, PCNA, PDF, PDZD9,
PGR, PHLDB1, PLAU, PNMA6F, PNPLA1, POGK, PRG4, PRKCH, PROSER3, PTPN22, RAI1, RBM20, RBP4, RGPD4, RMDN2, RNF187, RNF41, ROPN1B, RPS16, RPS6, SBF2, SCGB3A1, SCN3A, SEC14L3, SEPTIN5,
SERPINB5, SH3TC2, SI, SLC28A2, SLC6A7, SLFN12L, SOX21, SOX30, SPATA31H1, SPIN2A, SPRR1B, SPX, SRGAP3, STARD4, STK10, SULT1A3, TAS2R9, TCF20, THSD1, TICAM1, TIPE2, TLE2, TLE6, TMC2, TMC8,
TMEM176A, TMEM271, TMIGD2, TMPRSS3, TPBGL, TPRX1, TSPAN8, TTLL8, TULP1, U2AF1, UBE2D3, UPK1A, UTS2B, VCAN, VILL, VWA7, WASHC3, WDR87, WT1, YBEY, ZC3H12D, ZNF235, ZNF346, ZNF556, ZSCAN25
